C5orf34
Homo sapiens, CM4AI KOLF21J CRISPRi Gene Perturbation Atlas, Harmonizome

Up-regulated genes (241):
CYP2U1, MAGI1, ADRB1, ITGA8, ANKRD33, MYO16, PRELP, RPS6KA6, ZSCAN4, NBPF20, C1orf116, KASH5, NXPE4, MCAM, CAMK2B, TEX29, CD300LF, ANGPTL7, NSG2, GOLGA6L4, TRIP12, LOC122526780, ART1, CLPSL1, PNLIPRP1,
CHAC2, RBM48, CCDC126, OR2A5, IMPG1, SAMTOR, SHE, MAPKAP1, IL1R2, TEKT5, PPP1R3C, GNG12, CCDC42, DCAF12L2, EPX, CD52, GPR55, KLHL41, HSDL2, MPIG6B, ACSS1, MYMK, ZACN, PALS1, IL40,
ARSI, MYOC, IFT54, ITIH2, H4C12, ABCA9, GALK1, ZSCAN23, TMC6, IFITM5, GLYAT, RNF183, OOSP1, THUMPD2, HERPUD1, TNFSF13, ZNF503, MRC1, TMEM61, ACKR1, SPATA4, RIMBP2, MAGIX, SMAP1, TPPP,
CD109, SNRPA, SLC22A31, CLDN2, RAG2, GOLGA6A, TRPM2, GPBAR1, RASD1, WFDC13, SLC2A7, PTH1R, GADL1, NEUROD1, UNC93A, MR1, NAT16, KIAA1549, JADE1, EYA4, NANOS2, LY6H, MSMB, PRR18, CPHXL,
ROM1, RASGEF1B, CBX8, SHC2, SLC46A3, TPTE2, DPYSL3, ZNF799, ESR1, ZCCHC10, NT5DC4, TNFSF10, SLC28A1, NEU4, LURAP1L, DCST1, BORCS8, KHDC3L, TXNDC11, DGCR6, ANGPTL6, ADGRL3, SOST, ZC3H11C, MANSC4,
GOLGA8N, DCAF15, CLIC5, IDI2, CMAS, FRMPD2, DND1, ABCA4, CBX4, GPATCH2, BBS5, LY9, TNFRSF6B, ADA2, MSX1, TSGA10IP, ASCL5, CCR3, ZMYND12, IL6, SLCO1B1, EXOC6, FGD2, ZSCAN21, RAD21L1,
B3GNT6, ZNF835, GPR85, SPMIP8, ZBTB35, FNDC9, C11orf16, PHOX2A, PIP, SPMIP9, SFXN5, MGAM, LHFPL7, CSGALNACT1, SYF2, HAPSTR1, OXGR1, KLK5, UTS2B, BCL2A1, IFIH1, CCER2, OLAH, PTPRQ, SIX3,
REP15, AGBL4, HBZ, GABRA2, CACNG3, UPK3A, SLC6A1, SQOR, KCNH4, XNDC1N, CFAP206, ZNF317, TMEM270, C17orf107, GPR149, TH, TAS2R19, MS4A4E, PLEKHG4, H4C14, TMEM271, ISLR, TTLL8, NPFFR1, GJC2,
LTBP2, FKBP1C, TF, ARGFX, BSND, CCDC170, OR51I2, GNMT, SLC46A2, SP6, DAZL, HSPH1, COLEC10, LY6G5C, ACR, TEX101, ZFP57, AMER3, PARVG, DRP2, PITX3, VMAC, WNT4, MROH2B, SPMAP2L,
FNDC1, SOX18, ABCB11, CDKN2B, VWA7, PLGLB1, DDX4, CYB561, CSF2RB, RBL1, CAPZA2, CLCF1, PF4V1, STAT3, MRPL3, CXCL13
